# CPC018 HT29 6H-butein-10.0

Organism: Homo sapiens
Source: Enrichr library LINCS L1000 Chem Pert
Set type: genes differentially expressed after treatment with a drug or compound
Resource: https://clue.io/

Up-regulated or higher (33):
- SMC1A (structural maintenance of chromosomes 1A)
- ABCA5 (ATP binding cassette subfamily A member 5)
- ALDOB (aldolase, fructose-bisphosphate B)
- CD81 (CD81 molecule)
- SOX11 (SRY-box transcription factor 11)
- ABCA6 (ATP binding cassette subfamily A member 6)
- BCL2L10 (BCL2 like 10)
- PTK2B (protein tyrosine kinase 2 beta)
- ANKRD12 (ankyrin repeat domain 12)
- MELK (maternal embryonic leucine zipper kinase)
- PKLR (pyruvate kinase L/R)
- PROS1 (protein S)
- GPC1 (glypican 1)
- EPHA3 (EPH receptor A3)
- SH3BP5 (SH3 domain binding protein 5)
- CDC40 (cell division cycle 40)
- ACAA1 (acetyl-CoA acyltransferase 1)
- CLN3 (CLN3 lysosomal/endosomal transmembrane protein, battenin)
- HLTF (helicase like transcription factor)
- ERLIN1 (ER lipid raft associated 1)
- MBNL2 (muscleblind like splicing regulator 2)
- HOMER2 (homer scaffold protein 2)
- CDHR1 (cadherin related family member 1)
- CAPN10 (calpain 10)
- B3GALT1 (beta-1,3-galactosyltransferase 1)
- PHGDH (phosphoglycerate dehydrogenase)
- POLD4 (DNA polymerase delta 4, accessory subunit)
- EP300 (EP300 lysine acetyltransferase)
- CASKIN2 (CASK interacting protein 2)
- SYNGR3 (synaptogyrin 3)
- BNC2 (basonuclin zinc finger protein 2)
- APBB2 (amyloid beta precursor protein binding family B member 2)
- CEP97 (centrosomal protein 97)

Down-regulated or lower (18):
- TAX1BP1 (Tax1 binding protein 1)
- IL22RA1 (interleukin 22 receptor subunit alpha 1)
- HUS1 (HUS1 checkpoint clamp component)
- AMDHD2 (amidohydrolase domain containing 2)
- ITPR1 (inositol 1,4,5-trisphosphate receptor type 1)
- KIRREL1 (kirre like nephrin family adhesion molecule 1)
- FOXM1 (forkhead box M1)
- PLCB3 (phospholipase C beta 3)
- NPAS2 (neuronal PAS domain protein 2)
- CAD (carbamoyl-phosphate synthetase 2, aspartate transcarbamylase, and dihydroorotase)
- MPP3 (MAGUK p55 scaffold protein 3)
- CCP110 (centriolar coiled-coil protein 110)
- TAF6 (TATA-box binding protein associated factor 6)
- COL4A3 (collagen type IV alpha 3 chain)
- SLCO5A1 (solute carrier organic anion transporter family member 5A1)
- ARHGDIA (Rho GDP dissociation inhibitor alpha)
- FZD9 (frizzled class receptor 9)
- PLEKHH3 (pleckstrin homology, MyTH4 and FERM domain containing H3)
